Gene list: oxedrine-6798
Species: Homo sapiens
Database: Harmonizome dataset CMAP Signatures of Differentially Expressed Genes for Small Molecules
Set type: small molecule perturbation
Association: gene-small molecule associations by differential expression of gene following small molecule perturbation
Measurement: gene expression by microarray

Increased expression (97):
- GSAP (gamma-secretase activating protein)
- CLCN7 (Cl-/H+ antiporter 7)
- SAYSD1 (SAYSVFN motif domain containing 1)
- SYT12 (synaptotagmin 12)
- IFNA14 (interferon alpha 14)
- CCDC28B (coiled-coil domain containing 28B)
- GRM1 (glutamate metabotropic receptor 1)
- TINAGL1 (tubulointerstitial nephritis antigen like 1)
- RNF126P1 (ring finger protein 126 pseudogene 1)
- COL11A2 (collagen type XI alpha 2 chain)
- APOM (apolipoprotein M)
- IL22 (interleukin 22)
- ARHGAP44 (Rho GTPase activating protein 44)
- TRPV6 (transient receptor potential cation channel subfamily V member 6)
- CCNK (cyclin K)
- PRX (periaxin)
- EHBP1L1 (EH domain binding protein 1 like 1)
- CHRNA10 (cholinergic receptor nicotinic alpha 10 subunit)
- GK3 (glycerol kinase 3)
- PRKCA (protein kinase C alpha)
- PTCRA (pre T cell antigen receptor alpha)
- PBX2 (PBX homeobox 2)
- CHKB (choline kinase beta)
- LINC02249 (long independently transcribed non-coding RNA 2249)
- BTF3P11 (basic transcription factor 3 pseudogene 11)
- RUSC2 (RUN and SH3 domain containing 2)
- IL12RB1 (interleukin 12 receptor subunit beta 1)
- OSBPL10 (oxysterol binding protein like 10)
- DOK1 (docking protein 1)
- TGM2 (transglutaminase 2)
- TRAK1 (trafficking kinesin protein 1)
- RAD51 (RAD51 recombinase)
- DACH1 (dachshund family transcription factor 1)
- EFS (embryonal Fyn-associated substrate)
- SLC9A8 (solute carrier family 9 member A8)
- RASA3 (RAS p21 protein activator 3)
- DOK4 (docking protein 4)
- IGHM (immunoglobulin heavy constant mu)
- PRDM16 (PR/SET domain 16)
- VAMP2 (vesicle associated membrane protein 2)
- ARHGEF28 (Rho guanine nucleotide exchange factor 28)
- LOXL2 (lysyl oxidase like 2)
- ETNK2 (ethanolamine kinase 2)
- NFATC3 (nuclear factor of activated T cells 3)
- CARTPT (CART prepropeptide)
- FRMD4B (FERM domain containing 4B)
- MTMR7 (myotubularin related protein 7)
- TASL (TLR adaptor interacting with endolysosomal SLC15A4)
- FBLN1 (fibulin 1)
- PPP6R2 (protein phosphatase 6 regulatory subunit 2)
- TBL1Y (transducin beta like 1 Y-linked)
- DAPK2 (death associated protein kinase 2)
- PAICS (phosphoribosylaminoimidazole carboxylase and phosphoribosylaminoimidazolesuccinocarboxamide synthase)
- FLJ22184
- POLM (DNA polymerase mu)
- MAPRE3 (microtubule associated protein RP/EB family member 3)
- DPY19L1P1 (DPY19L1 pseudogene 1)
- KRT15 (keratin 15)
- BCAT1 (branched chain amino acid transaminase 1)
- HSD17B14 (hydroxysteroid 17-beta dehydrogenase 14)
- SLC48A1 (solute carrier family 48 member 1)
- GSPT1 (G1 to S phase transition 1)
- SLC43A3 (solute carrier family 43 member 3)
- CDSN (corneodesmosin)
- CDC42EP1 (CDC42 effector protein 1)
- CAV2 (caveolin 2)
- MEF2C (myocyte enhancer factor 2C)
- VASH2 (vasohibin 2)
- CDK6 (cyclin dependent kinase 6)
- RAB3B (RAB3B, member RAS oncogene family)
- MMP13 (matrix metallopeptidase 13)
- SLC24A1 (solute carrier family 24 member 1)
- DNAJB5 (DnaJ heat shock protein family (Hsp40) member B5)
- HTR1E (5-hydroxytryptamine receptor 1E)
- CNKSR1 (connector enhancer of kinase suppressor of Ras 1)
- TAPBP (TAP binding protein)
- RRBP1 (ribosome binding protein 1)
- KLHL25 (kelch like family member 25)
- CSTA (cystatin A)
- TPMT (thiopurine S-methyltransferase)
- CEACAM6 (CEA cell adhesion molecule 6)
- PVT1 (Pvt1 oncogene)
- RPH3A (rabphilin 3A)
- MINK1 (misshapen like kinase 1)
- PRODH (proline dehydrogenase 1)
- GNAZ (G protein subunit alpha z)
- SLC6A8 (solute carrier family 6 member 8)
- PHLDA1 (pleckstrin homology like domain family A member 1)
- CSHL1 (chorionic somatomammotropin hormone like 1)
- DRD2 (dopamine receptor D2)
- C1orf105 (chromosome 1 open reading frame 105)
- FYB1 (FYN binding protein 1)
- ZNF37BP (zinc finger protein 37B, pseudogene)
- ERCC2 (ERCC excision repair 2, TFIIH core complex helicase subunit)
- TLE2 (TLE family member 2, transcriptional corepressor)
- PLXND1 (plexin D1)
- VPS9D1 (VPS9 domain containing 1)

Decreased expression (100):
FBXO22, MATCAP2, CORT, C22orf46P, TRAPPC14, POMT2, GRTP1, RNASEL, FAM131A, TUT1, ZNF280D, SLC12A9, PTPRE, TUBA3C, TMEM183A, BAX, ZNF428, NEAT1, ANXA2P3, JMJD4, PLCXD1, R3HCC1L, RNF170, CD79B, STK16,
PLCB3, TEP1, GUCY1B2, MNS1, SP1, DCAF13, TRAPPC11, ZBTB22, ARHGEF5, PIP5K1A, PLXNA3, ZNF573, LINC00115, GDAP1, RAC3, BPNT2, GTF2A1, TMOD3, ENTPD7, ARFGAP3, GATA6, MAN2C1, USP27X, DLST, MITF,
RIN2, SLC25A23, PRRG1, TGFB1I1, IFI6, TRMT2A, CPAP, THRAP3, MGC12488, EMSY, H3C8, KCNK15, LPCAT3, ALPK1, GNA13, PRR14L, OPA3, BRAF, WDR76, IFI35, ACAD10, MICAL1, ZNF768, TNKS2, CSAD,
ZNF480, LMNB1, HMOX1, RGS2, GUSBP3, OR7E156P, RASAL1, ZNF250, ADGRG2, KIFC1, C19orf73, FLCN, HIRA, CCP110, ANKRD40, CILK1, DSCAM, DGCR11, ZNF302, DAZAP1, TRPM4, RNF121, PPP1R3C, THBS3, TRIM45
